Organism: Homo sapiens
Source: Enrichr library LINCS L1000 Chem Pert
Set type: genes differentially expressed after treatment with a drug or compound
Resource: https://clue.io/

Up-regulated or higher (125):
NTRK2 NPM1 GTPBP8 ABHD6 ACD FOXM1 KCNK15 IL22RA1 CD163 DPT SYT11 KBTBD11 COPS8 GRIK1 MOCS2 TM9SF1 FGFR4 LGR4 NPR1 TADA3 NRIP3 PRKX SMPD1 APMAP ZNF10
LGI2 RPAIN CTSE XPNPEP1 TJAP1 TSKU TBX10 BMP3 CXCL2 NRF1 MPP3 DGCR6L PRPF18 PUS7L P2RY2 PCNA IGHMBP2 TCP10L3 PPP1R14B MLEC ITGB1BP1 MPZL1 YRDC LMO4 MAPK14
NRXN2 EI24 COPS7B ITPR1 CCDC30 CPD TMEM161A TM4SF1 TAX1BP1 IFT74 TAPBPL RELB ADCK2 PRPSAP2 TBC1D1 JAG2 OR10J1 TCP11L1 CDK7 TIMP3 GMFB MAGOHB ASPN CAST GSAP
IFT81 SNX11 IGHM LOXL2 WNT6 IFT122 FSD1 CCND2 KLF9 PRR16 SLC25A4 SMYD3 TOMM34 CXCR5 DYRK2 DECR2 HMBS MDN1 YME1L1 MARS1 TM6SF1 KDM4A AOX1 CPOX PPP2R5D
PRR14 GOLT1B IL13RA1 CIB2 SEC63 LMX1B WSB1 PATJ HLA-DRA NPR2 ABCB6 KIF22 TAFAZZIN IL16 NEUROD6 SASH3 NPAS2 CDC14B TAF6 CROCCP3 PIP4K2A NPRL3 SPDL1 MTMR4 RTN3

Down-regulated or lower (68):
- ABCA5 (ATP binding cassette subfamily A member 5)
- ABHD5 (abhydrolase domain containing 5, lysophosphatidic acid acyltransferase)
- ADAM28 (ADAM metallopeptidase domain 28)
- ADAMTS7 (ADAM metallopeptidase with thrombospondin type 1 motif 7)
- AGBL2 (AGBL carboxypeptidase 2)
- AGK (acylglycerol kinase)
- AKR1C1 (aldo-keto reductase family 1 member C1)
- AQP1 (aquaporin 1 (Colton blood group))
- ARHGAP35 (Rho GTPase activating protein 35)
- ARID1A (AT-rich interaction domain 1A)
- ARL4C (ARF like GTPase 4C)
- ARPP19 (cAMP regulated phosphoprotein 19)
- ASMT (acetylserotonin O-methyltransferase)
- ATF4 (activating transcription factor 4)
- ATP5PO (ATP synthase peripheral stalk subunit OSCP)
- ATP6V1F (ATPase H+ transporting V1 subunit F)
- ATXN7L1 (ataxin 7 like 1)
- B9D2 (B9 domain containing 2)
- BABAM2 (BRISC and BRCA1 A complex member 2)
- BEND5 (BEN domain containing 5)
- C2orf72 (chromosome 2 open reading frame 72)
- CACTIN (cactin, spliceosome C complex subunit)
- CALCOCO1 (calcium binding and coiled-coil domain 1)
- CALM1 (calmodulin 1)
- CAP2 (cyclase associated actin cytoskeleton regulatory protein 2)
- CASP10 (caspase 10)
- CCDC22 (CCC complex scaffolding subunit CCDC22)
- CEBPE (CCAAT enhancer binding protein epsilon)
- CELSR3 (cadherin EGF LAG seven-pass G-type receptor 3)
- CENPM (centromere protein M)
- CENPS (centromere protein S)
- CLDN7 (claudin 7)
- CPNE6 (copine 6)
- CSTF1 (cleavage stimulation factor subunit 1)
- CYP17A1 (cytochrome P450 family 17 subfamily A member 1)
- DDX23 (DEAD-box helicase 23)
- DLEC1 (DLEC1 cilia and flagella associated protein)
- DNASE2 (deoxyribonuclease 2, lysosomal)
- DRD1 (dopamine receptor D1)
- EGFR (epidermal growth factor receptor)
- EHD1 (EH domain containing 1)
- ERBB3 (erb-b2 receptor tyrosine kinase 3)
- ERG (ETS transcription factor ERG)
- ETV5 (ETS variant transcription factor 5)
- GABRA4 (gamma-aminobutyric acid type A receptor subunit alpha4)
- GAPDH (glyceraldehyde-3-phosphate dehydrogenase)
- GOLGB1 (golgin B1)
- GRTP1 (growth hormone regulated TBC protein 1)
- GUCY1B1 (guanylate cyclase 1 soluble subunit beta 1)
- HFE (homeostatic iron regulator)
- IGFBP2 (insulin like growth factor binding protein 2)
- LST1 (leukocyte specific transcript 1)
- MMP1 (matrix metallopeptidase 1)
- NTRK2 (neurotrophic receptor tyrosine kinase 2)
- NXT1 (nuclear transport factor 2 like export factor 1)
- OPLAH (5-oxoprolinase, ATP-hydrolysing)
- PGRMC1 (progesterone receptor membrane component 1)
- RRN3 (RNA polymerase I transcription factor RRN3)
- SIKE1 (suppressor of IKBKE 1)
- SLC35F6 (solute carrier family 35 member F6)
- TNFRSF4 (TNF receptor superfamily member 4)
- UTP25 (UTP25 small subunit processome component)
- YJU2 (YJU2 splicing factor homolog)
- ZNF287 (zinc finger protein 287)
- ZNF821 (zinc finger protein 821)
- ZNF83 (zinc finger protein 83)
- ZNF862 (zinc finger protein 862)
- ZNF91 (zinc finger protein 91)

Set: CPC001 HCC515 24H-cp 93129 dihydrochloride-10.0
